# BRD-K54997624_BYL719_SKBR3_3_h_1.11_um

Organism: Homo sapiens
Source: Harmonizome dataset LINCS L1000 CMAP Signatures of Differentially Expressed Genes for Small Molecules
Set type: small molecule perturbation
Association: gene-small molecule associations by differential expression of gene following small molecule perturbation
Measurement: gene expression by L1000 assay

Increased expression (38):
ZFAND5, FHL1, HDGFL3, IGFBP2, GARRE1, ACTA2, ADAMTS1, ARID5B, STC2, RAB31, RGS2, TPD52L1, DEPP1, DDX3Y, ADGRA3, RPS4Y1, RAPGEF2, RHOB, CPE, 1060P11.3, ALDH2, ZNF274, NPY, EFEMP1, HLA-DQA1,
LGALS3, BHLHE40, TSPAN13, ZSCAN18, COL6A1, INHBA, EIF1AY, LCN2, LAMA3, KDM5D, ELF3, VIM, MAMLD1

Decreased expression (17):
ADRB2, AQP3, CCNE2, CXCL11, CYP4B1, GNAI1, HPGD, JADE2, LYN, PCSK6, PDHX, PUF60, SORD, SPRED2, TGFBR2, TMEM45A, XIST
